# SMOX

Organism: Homo sapiens
Source: CM4AI KOLF21J CRISPRi Gene Perturbation Atlas, Harmonizome

Up-regulated genes (238):
ABR, ABTB1, ACTA2, ADAM21, ADRA1D, ALDH7A1, ANKRD61, APOBEC4, ARHGAP20, ARHGAP9, ARHGEF4, ARL5C, ATM, ATOH1, ATP2B3, ATP6V0E1, B3GNT9, BCAS1, BCL6B, BCO1, BCORL1, BDKRB2, BMERB1, BNC1, BTC,
BTNL8, C1orf146, C1QL3, C22orf23, C2CD4D, C3orf70, C8orf76, C9orf152, CASS4, CAVIN4, CCDC13, CCDC152, CCDC183, CCNA1, CD226, CD96, CDC42EP1, CDH10, CDH5, CEACAM20, CECR2, CEL, CFAP206, CFAP20DC, CHERP,
CHST9, CIITA, CIMIP2C, CMTM1, CMTM7, COL20A1, CRTC2, CRYBB2, CYP2D6, DAPP1, DCUN1D1, DDB1, DEDD2, DEUP1, DHRS2, DIP2A, DISP2, DNAI7, DNAJC13, DUSP2, DUSP8, EEF1AKMT4, ELF4, ELL3, EMCN,
EPHA5, EPHX1, ERFE, ETV3L, EVI2A, F3, FAM107B, FAM3D, FBXO40, FDXR, FLNC, FMO2, FMR1NB, FUBP1, FXYD2, GABRQ, GAP43, GATA3, GBX1, GCK, GIP, GNLY, GPR150, GPR21, GPR78,
GPRASP1, H4C12, HCK, HIVEP3, HLA-DPA1, HMGXB3, HMX2, HNF1A, HYPK, IGSF23, IL1A, IRX5, ISM2, IZUMO1, KANK4, KAT5, KCNJ9, KCNK4, KIAA1755, KIRREL2, KISS1R, KLHL6, KLK13, KLK5, KRT3,
KRTAP5-2, KY, KYNU, LCNL1, LDHAL6A, LGALS14, LGMN, LITAFD, LOXL4, LRRC19, LRRK2, LYNX1, MC5R, MCCD1, MCRIP1, MEIKIN, MEIOB, MFN1, MPPED1, MRPL57, MUC19, NCCRP1, NGFR, NHSL1, NINL,
NPAS1, NR1I2, NTRK1, NUTM2D, NUTM2G, NXPH4, OR51M1, OR56A3, P2RX7, PARP15, PATL2, PCDHA1, PCDHA2, PCDHGB7, PCSK1, PEX11A, PEX12, PKD1L1, PKP3, PLA2G15, PLAC1, PMP22, POU2F2, PPP1R2B, PRB2,
PRELP, PRM1, PRMT7, PRR22, PRRC2C, PTPN20, QRFP, RAB40A, RGS8, RIBC1, RNFT2, RPUSD3, RRAGB, S1PR1, SAXO5, SDS, SERPINE1, SERPINE3, SGCG, SHISA4, SLC46A1, SLC6A3, SLITRK3, SPATA16, SPATA20,
SPATA46, SPDEF, SPMIP3, SRP14, SSTR1, STK17A, TAS2R30, TBC1D9, TBX6, TCAP, TCEAL3, TCEANC2, TEX46, TF, TMEM273, TMEM31, TMEM60, TNFRSF13C, TNFRSF19, TPPP, TPTE, TRIM73, TSNAXIP1, TSPAN8, TTLL13,
TWIST1, UPK1A, UPK2, USP35, UTS2B, VPS4A, VTN, VWA3A, VWA5B1, XKR9, ZACN, ZNF181, ZNF891
